Organism: Homo sapiens
Source: Harmonizome dataset Tahoe Therapeutics Tahoe 100M Perturbation Atlas
Set type: drug perturbation
Association: gene-drug perturbation associations by differential expression of gene following drug perturbation
Measurement: gene expression by RNA-seq

Increased expression (100):
MEST, PRKG1, CADM2, HMGA2, B3GALT1, TPK1, IMMP2L, GAPDH, FGFR1, COL1A2, PDE4D, TSHZ2, FNDC3B, MGP, PABPC1, LPP, THSD4, TRIO, KAZN, EGFR, ACTG1, VIM, SRRM2, FAM13A, TEAD1,
EGR1, HSP90AA1, RAD51B, PHF14, AGAP1, GNB1, RNF130, GBE1, CALD1, PGK1, ZFHX3, MEOX2, PTK2, ERC1, AKAP12, FLNA, SCD, NFIB, ANKRD11, FMNL2, KMT2C, BAZ1B, EXOC4, MBD5, KDM5B,
SOX4, NBEA, RABGEF1, KDM4C, PEG10, TRERF1, NFAT5, PCBP2, PLS3, TBL1X, APLP2, TULP4, YWHAE, SOBP, ENO1, FCHSD2, NFIA, RPS6, H1-0, CHD9, HDAC8, MTUS1, SSH2, ARIH1, CSDE1,
SHROOM3, FARP1, ASAP1, REV3L, ARID1A, PITPNC1, GMDS, DHX9, PRKN, RNF216, TUBB, DLG1, MAP1B, AGO2, CSNK1A1, MSRA, FTH1, ADNP, MACF1, INO80, RC3H1, PCM1, PRRC2A, VTI1A, EFNA5

Decreased expression (100):
- HNRNPU (heterogeneous nuclear ribonucleoprotein U)
- NPM1 (nucleophosmin 1)
- MATR3 (matrin 3)
- ZEB1 (zinc finger E-box binding homeobox 1)
- HMGB2 (high mobility group box 2)
- PTMA (prothymosin alpha)
- ERO1A (endoplasmic reticulum oxidoreductase 1 alpha)
- NIPBL (NIPBL cohesin loading factor)
- NUCKS1 (nuclear casein kinase and cyclin dependent kinase substrate 1)
- TOP2B (DNA topoisomerase II beta)
- H1-4 (H1.4 linker histone, cluster member)
- HNRNPA2B1 (heterogeneous nuclear ribonucleoprotein A2/B1)
- CENPF (centromere protein F)
- CALM2 (calmodulin 2)
- TOP2A (DNA topoisomerase II alpha)
- RPS2 (ribosomal protein S2)
- RPL38 (ribosomal protein L38)
- SPAG9 (sperm associated antigen 9)
- IRF2BP2 (interferon regulatory factor 2 binding protein 2)
- FXR1 (FMR1 autosomal homolog 1)
- GAS2L3 (growth arrest specific 2 like 3)
- TMSB4X (thymosin beta 4 X-linked)
- RPS24 (ribosomal protein S24)
- ANLN (anillin, actin binding protein)
- VPS26A (VPS26 retromer complex component A)
- NAMPT (nicotinamide phosphoribosyltransferase)
- TBL1XR1 (TBL1X/Y related 1)
- RPL7 (ribosomal protein L7)
- MED13L (mediator complex subunit 13L)
- UBR2 (ubiquitin protein ligase E3 component n-recognin 2)
- IGF2 (insulin like growth factor 2)
- MT2A (metallothionein 2A)
- RPS25 (ribosomal protein S25)
- CKAP2 (cytoskeleton associated protein 2)
- DNAJC1 (DnaJ heat shock protein family (Hsp40) member C1)
- TPX2 (TPX2 microtubule nucleation factor)
- ZNF292 (zinc finger protein 292)
- HNRNPK (heterogeneous nuclear ribonucleoprotein K)
- XPO1 (exportin 1)
- MALSU1 (mitochondrial assembly of ribosomal large subunit 1)
- DLGAP5 (DLG associated protein 5)
- RLF (RLF zinc finger)
- RPL17-C18orf32 (RPL17-C18orf32 readthrough)
- USP3 (ubiquitin specific peptidase 3)
- SMG1 (SMG1 nonsense mediated mRNA decay associated PI3K related kinase)
- DYRK1A (dual specificity tyrosine phosphorylation regulated kinase 1A)
- RPS18 (ribosomal protein S18)
- RPS23 (ribosomal protein S23)
- ITGAV (integrin subunit alpha V)
- HSPA9 (heat shock protein family A (Hsp70) member 9)
- KMT2E (lysine methyltransferase 2E (inactive))
- HIF1A (hypoxia inducible factor 1 subunit alpha)
- PARP14 (poly(ADP-ribose) polymerase family member 14)
- PELI1 (pellino E3 ubiquitin protein ligase 1)
- EEF1A1 (eukaryotic translation elongation factor 1 alpha 1)
- USP13 (ubiquitin specific peptidase 13)
- NCAPG (non-SMC condensin I complex subunit G)
- SQSTM1 (sequestosome 1)
- OGA (O-GlcNAcase)
- KIAA1958 (KIAA1958)
- RHEB (Ras homolog, mTORC1 binding)
- MRTFA (myocardin related transcription factor A)
- PDE4B (phosphodiesterase 4B)
- PRRC2C (proline rich coiled-coil 2C)
- PTP4A2 (protein tyrosine phosphatase 4A2)
- CCNB1 (cyclin B1)
- NAP1L4 (nucleosome assembly protein 1 like 4)
- CAMTA1 (calmodulin binding transcription activator 1)
- EIF4G2 (eukaryotic translation initiation factor 4 gamma 2)
- NNT (nicotinamide nucleotide transhydrogenase)
- NFATC3 (nuclear factor of activated T cells 3)
- CCT5 (chaperonin containing TCP1 subunit 5)
- HOXA3 (homeobox A3)
- SNX3 (sorting nexin 3)
- TMPO (thymopoietin)
- CCNG1 (cyclin G1)
- SMAP1 (small ArfGAP 1)
- TAOK1 (TAO kinase 1)
- MYEF2 (myelin expression factor 2)
- TAB2 (TGF-beta activated kinase 1 (MAP3K7) binding protein 2)
- TM9SF3 (transmembrane 9 superfamily member 3)
- VPS13C (vacuolar protein sorting 13 homolog C)
- NAV2 (neuron navigator 2)
- AGPAT5 (1-acylglycerol-3-phosphate O-acyltransferase 5)
- ACSL3 (acyl-CoA synthetase long chain family member 3)
- TAF15 (TATA-box binding protein associated factor 15)
- H1-2 (H1.2 linker histone, cluster member)
- FBL (fibrillarin rRNA 2'-O-methyltransferase)
- NAP1L1 (nucleosome assembly protein 1 like 1)
- RACGAP1 (Rac GTPase activating protein 1)
- PARK7 (Parkinsonism associated deglycase)
- PNRC1 (proline rich nuclear receptor coactivator 1)
- ARHGAP11A (Rho GTPase activating protein 11A)
- CLTC (clathrin heavy chain)
- RPL6 (ribosomal protein L6)
- RPL34 (ribosomal protein L34)
- CCNC (cyclin C)
- ERBIN (erbb2 interacting protein)
- FAM222B (family with sequence similarity 222 member B)
- BUB3 (BUB3 mitotic checkpoint protein)

Set: Esmolol (hydrochloride)_AN3 CA
Esmolol (hydrochloride) perturbation in AN3 CA cell line (Tahoe Therapeutics)
